Gene set: Cdk6 Direct Target Nup98-Fusion-Protein-Driven GSE134784 3
Species: Mus musculus
Database: Enrichr library RNAseq Automatic GEO Signatures Mouse
Study: GSE134784
Set type: genes differentially expressed between conditions of a GEO RNA-seq study

Up-regulated or higher (250):
Gm15725, Slc4a5, Rtn1, Emc1, Gm12286, Cstb, Gstm4, Ywhag, Slc38a12, Selenbp1, Pira2, Glb1, Hal, Plk1, Atxn1, Gna12, Tacc1, Plod1, Olfm1, Surf4, Pfkl, Atrnl1, Clstn3, Nxpe5, 2900026A02Rik,
Get3, Psmb4, Cnnm4, Nme6, Akr1a1, Map1b, Plpp2, Nt5dc2, Gm7336, Dpep2, Stom, Vac14, Tmem43, Arhgef10l, Cav2, P4hb, Trio, Cdkn2a, Tpcn1, A530084C06RIK, Gpx3, Morc1, Heatr5a, Klhl41, Hyou1,
Ncstn, Lpl, Myo7a, Adam3, Coro1c, Pld4, Gm12070, Entpd7, Poldip3, Kcnab2, Cdkn1a, Gm3695, Jup, Nrros, Prkaca, Ube2m, Nutf2-ps1, Arhgap31, Cyp4f16, Gba1, Aldh1l1, Psmb2, St6galnac6, Colec12, Rnh1,
Dglucy, Ctnnd1, Rps2-ps4, Gm14760, Zfp385a, Kdelr2, Rasgrf2, Ssr2, Shisa2, Swi5, Slc13a3, Gm10479, Nkiras2, Dolpp1, Sh2b2, Gltp, Ikbke, D630023F18Rik, Map3k20, Sack1f, Gm28845, Rassf4, Gm5274, Sh2d1b1, Mlec,
Tln2, Prkar1b, Ctsa, Mt1, Synj2, Igf2bp3, Ddi2, Phaf1, Rpn2, Plscr3, Spaca9, Plekhg5, Pvrig, BC005537, Lrrc59, Pyroxd2, S1pr2, Gm10221, Tubb6, Cs, Ext2, Mmp19, Ctc1, Isyna1, Cln6,
F7, Serpinb8, Slc36a1, Rab7b, Ttc39c, Prrc1, Cyp2a4, Pax8, Tm9sf4, Mboat1, Pigt, Lrrc41, Mrpl17, Pbx3, GM20388, Tspan31, P2ry6, Aprt, Niban2, Bscl2, Mzf1, Itga5, Tns3, Pofut2, Atg9a,
Tbc1d13, Gpnmb, Ints3, Sh3bp1, RP24-560O24.2, Gm2174, Ltbr, Maml3, Aplnr, Bak1, Adgre1, Gusb, Fads1, Cracr2b, Fam20c, Aifm2, H6pd, Plagl2, Hs1bp3, Gm16181, Ninj1, Csf1r, Edem1, Tom1, Nucb1,
Lamp1, Tpp1, Tmbim1, Il3ra, Ddost, Gm9299, Tifab, Mydgf, Mical2, Colgalt1, Itpripl1, St14, Dab2, Cfap410, Umodl1, Scarb1, Ctdnep1, Ak8, Atp1a1, Mrpl28, Adam15, Inf2, Gapdh, Ctsz, Gga1,
Scd2, Eno1b, Gaa, Nid2, Gm2a, Calr, Aco1, Il1rl2, Mfsd1, Pgap2, Tmem109, Pgs1, Ptov1, Gm13288, Ece1, Abcc1, P2rx7, Errfi1, Lrp5, Ncor2, Rcan3, Atp13a2, Gm17775, Nlrp1a, Slc25a5,
Yif1a, Ifngr1, Smim40-ps, Fkbp1a, Uggt1, Lamtor1, Zfp1004, Krt80, Etv5, Pdxk, Gm15429, Cryl1, Slc75a1, Tuba1b, Pla2g15, Adora3, Lacc1, Bag3, Gm8055, Higd2a, Cd163, Lgals1, Was, Fzd10, Ctdsp2

Down-regulated or lower (250):
Dnajc6 Ighg1 Zfp950 Arhgap21 Igll1 Igkv5-39 Rnase2a Cd300e Trgc2 F2r Lysmd2 Trgc1 Afap1 Axin2 Tspan6 Slc12a2 Fcrla Chit1 Lrrc1 Tnfsf10 Ighe Cd8b1 Arhgef10 Slc15a2 Ldhd
Cd3e Sytl2 Uchl1 Tbx21 Gzmb Luzp1 Prkca Igkv6-14 Atp1b2 Cecr2 Vegfc Klrd1 Klra4 Klrc2 Cd8a Chd3 Hmgn3 Klra1 Pou2af1 Hs3st1 Oosp1 Mcpt4 Tshz3 Slc28a2 Klhl14
Rnf128 Arhgap5 Sidt1 Cd3g Kdg4-ps1 Myl10 Clnk Pafah1b3 Dsel Grb10 Upb1 Gpr12 Cyp7b1 Ctsw Xlr4b Rpgrip1 Rragb Gm12966 Smad1 Bach2 Mycn Fyn Slc25a53 Trim12a Thy1
Ear1 Klra3 Tcf7 Cd7 Tmtc2 Igfbp7 Myl4 Fer Ighv10-3 Gm29216 Tut4 Lef1 Plscr4 Cyp4v3 Cyp11a1 Lynx1 Lama5 Igkv5-37 Mdfic Cma1 Igkv1-122 Itga2b Ccr5 Ighv14-4 Cxxc5
Slain1 Kmo Zdhhc15 Pdlim1 Spib Gm2163 Scmh1 Mcpt8 Sh2d1a Ctla2a Bfsp2 Myzap Cpm Niban3 Tshz1 Btbd3 Rnf122 Kctd14 Klra8 Klrc1 Klra7 Csrp3 Fhl2 Gm8848 Arid4b
Sestd1 Blnk Nipal1 Zfp354b Klri2 Ncr1 Adgrl2 Tgfbr3 Klrg1 Prss34 Ighv1-66 Tpsb2 Trgc4 Tjp1 Dip2c Ighv1-62-2 Cplx2 Pacsin1 Hook1 Pax5 Armcx2 Vcam1 Dock7 Fam135a Cibar1
Tmem163 Fam110c Gm16042 Ust Khdrbs3 Tnfrsf19 Samd3 Prg2 Map7d3 Cd72 Trac Slc30a4 Gzma Map4k3 Nkg7 Serpinb6b Fcer1a Il12rb2 Klhl4 Arhgap29 Il2ra Lrrn3 Skap1 Gdf3 Klre1
Ccdc88a Cbx6 Pklr Xcl1 Trbc2 Tbc1d4 Hrh4 Vpreb3 Themis Ms4a1 Ly6d Prf1 Rem1 Rpl17-ps9 Rbm12b1 Cd36 F2rl1 Golm2 Xk Xlr4a Jakmip1 H2-Q10 Ccl5 Klf8 Klrb1a
Zeb1 Ehd2 Sorcs2 Ppm1e Trib2 Tspan8 Eomes Il7r Plod2 Tspan13 Ca1 Il2rb Kbtbd11 Cd226 Cd96 Akap12 Plxdc2 Trbc1 Igf2r Klra9 Tgtp1 Igkv8-18 Pcbp3 Trim2 Ighv13-2
Plekha5 Gprin3 Wnt10a Tle1 Igkv8-16 Tceal8 Tlr3 Gzmk Pnisr Dapl1 Socs2 Prkcq Cntln Nsg2 Septin1 Ighv3-1 Ighv5-4 Tmem64 Dst Gm43960 Alpl Ebf1 Zfp507 Mmrn1 Tmem26
